# ADRA2A

Organism: Homo sapiens
Source: Harmonizome dataset CM4AI KOLF21J CRISPRi Gene Perturbation Atlas
Set type: gene perturbation
Association: gene-gene perturbation associations by differential expression of gene A following perturbation of gene B
Measurement: gene expression by RNA-seq

adrenoceptor alpha 2A. Alpha-2-adrenergic receptors are members of the G protein-coupled receptor superfamily. They include 3 highly homologous subtypes: alpha2A, alpha2B, and alpha2C. These receptors have a critical role in regulating neurotransmitter release from sympathetic nerves and from adrenergic neurons in the central nervous system. Studies in mouse revealed that both the alpha2A and alpha2C subtypes were required for normal presynaptic control of transmitter release from sympathetic nerves in the heart and from central noradrenergic neurons; the alpha2A subtype inhibited transmitter release at high stimulation frequencies, whereas the alpha2C subtype modulated neurotransmission at lower levels of nerve activity. This gene encodes alpha2A subtype and it contains no introns in either its coding or untranslated sequences. [provided by RefSeq, Jul 2008] (NCBI Entrez Gene Database, 150)

Increased expression (322):
DCTD, RSPH4A, ASGR2, TMEM132C, CNDP1, FGF8, PRSS22, PVALB, SPRR2F, SIM1, CHTF8, RBP4, MAFB, WDR64, MUC20, SPINK14, CXCL2, GATA6, C1orf141, ARL14EPL, C9orf152, LAMA4, LRRC10B, NGEF, SLC28A2,
MTA3, CCDC38, MIOX, CD22, VN1R1, TGM6, YIPF7, ARGFX, CIB4, CES4A, TSKS, CD80, LAMP3, LRRC74B, TLCD2, GLT6D1, GGTA1, SDSL, PPP1R3G, ANXA8, RDH16, IRX3, SPINT4, ALX3, CD300LF,
MROH2A, OR14A2, MCHR1, MEIOB, CLNK, TAS2R43, PYGM, VTCN1, BRINP2, NR1I3, FABP9, PIGZ, TMPRSS11D, PLEKHG7, MYH15, SOX1, NYAP2, NAPSA, LRRD1, HTR6, MEOX2, C1QTNF1, TFEB, SYCP2, ZNF575,
THPO, LGALS7B, TUBA3D, TUBA3E, DMP1, PLCZ1, ATP13A5, ELAVL3, TMEM236, HHEX, FPR2, USH1G, UTS2, ROBO4, UCP3, CSTL1, C6orf58, LILRB5, ASIC4, MSC, TUBB1, TNFSF18, TNFSF10, SHCBP1L, DLK1,
DLK2, AADACL4, PNPLA1, VSTM2A, ALG10B, SLC46A3, SLC46A2, IGFL4, BTN1A1, CELF3, VCX3A, CX3CL1, SAMD11, HES3, CASP4, DDN, SLC9C2, SULT2A1, C20orf204, CALR3, SLCO2B1, ITGB7, CRYBA1, PVALEF, ACSBG2,
CTXND1, SMIM45, AGAP2, SYNGR4, CTSW, IGF2, SFRP5, P2RX3, TRADD, NPFFR1, SLC11A1, CDH12, MUCL3, TBX1, C22orf42, PCDHGA3, RUMY3, TEKT5, TEKT2, KISS1, MOS, MYH7B, PPP1R27, LGALS9C, CSHL1,
NPY2R, TTC29, GJC2, FCER1G, GOLGA8J, DDIT3, OR52N2, FOXS1, NLRP14, LMX1A, ADAM12, SPMAP2L, MDFIC2, RIBC1, DHX29, EPCIP, DEFB135, MYADML2, MSMP, INSL6, PLA2G2C, KCNA7, HLA-DMB, PCSK1, ITGAD,
CMPK2, PCARE, GAGE10, GAB3, SOWAHA, CNTF, RBMXL3, NOG, TTLL11, OR56A4, EDN3, NXNL1, VXN, HCRT, ABCG8, C1QTNF12, POU3F2, NUTM2B, SMIM38, ANKRD37, FZD9, ECM1, DNAJC22, CCN6, DNAAF8,
HSPB9, MPZL2, SPAG11A, DACT3, DQX1, ALKAL1, TEX55, GCOM1, HSPA1L, CATSPERZ, MAP3K19, ATP5MGL, GARIN1A, TPSG1, PRKDC, THTPA, DPRX, ADAM8, H2AC1, SERPINB11, LYG2, BRF1, TTYH2, VPS37D, CALB2,
ARHGEF35, NAA10, CD177, OR2A7, MUSTN1, RNF115, DRC11, RASGEF1B, ZFAT, NPAP1, MACF1, DST, UNC5D, TMEM131, COG5, PRTFDC1, SSC5D, PLAAT1, DDX19A, KREMEN1, RAB32, WWC3, MTPN, HTRA1, NFKBIB,
ZDHHC12, NME5, PIK3CB, DHRSX, POLK, SMIM24, COLEC11, SLC67A2, CAMKMT, ZNF346, METAP1, MIMS1, WFDC1, PIR, WDR55, CADM1, LSM7, POMT1, SLC22A17, JAK1, ZNF543, PLK1, H3C6, GRK2, TMEM74,
PBX1, ANO6, DOCK7, GRM7, LPGAT1, CD74, ZNF44, CUX2, PEX11B, SHANK2, TRIM2, ZC2HC1C, RRBP1, WDR70, MTG1, ECSIT, PLEKHB2, CERS4, MACROH2A1, PRKCI, DIAPH1, MPP1, MAPK14, P3H2, EIF2D,
ATG7, GID4, MSH4, RCOR2, PGAP4, GTF3C2, FYN, ZNF599, ARMH3, FLT1, ANKRD27, NETO1, RBMS2, FNIP1, C14orf93, SNX10, RPL35, SLC23A2, GPC1, KCNH5, RFK, RBM7

Decreased expression (157):
DKK2, C3orf49, CFAP54, FGF20, ELMOD1, SP8, CXCL13, FGF23, LGR5, CTF1, PTGES, BORCS8, PTGDS, CPED1, PRCD, CCR10, CYGB, EBI3, ATXN7L2, LEP, CALCR, SNX22, FGF16, BDKRB2, PAQR6,
OR6A2, CPB2, DNAI7, CHCHD5, PLAC8, SPACA9, SLC16A8, IGIP, CPLANE2, CPN1, C17orf114, DUSP13B, TKTL1, KIF1C-AS1, ZGLP1, RELN, GFRA3, TTLL13, HUS1B, MGARP, DENND10, TMEM82, WASF2, TMEM151B, GABRA4,
MDGA1, TRHR, PACSIN1, ALG1L2, SPRY2, LAMA2, TMEM106C, RMI2, FDPS, DTWD1, COLGALT2, EMC4, TSPAN10, ATG9B, SRA1, TGFB1I1, ADAMTS4, FPR3, MYL6B, AKIRIN1, ADAT2, PRDM5, ARID5B, SCX, TXNL4A,
IL27RA, LMOD1, C1orf74, MLXIP, IQGAP3, GRWD1, RND3, CDV3, PGS1, GYPC, KCTD9, TRAPPC14, SLC8A2, UBE2O, LRRC51, TESK1, PDLIM4, ZNF569, RPL22, SAFB2, PLD5, PIM3, GDPD2, LASP1NB, RUVBL1,
RFC5, CRACR2A, MED20, ZNF644, NUCKS1, AMOT, NOTCH2NLC, PHF10, GTPBP2, MRPL51, RTEL1, H2BC21, TRIM68, MTMR14, KANSL2, NKAPD1, OSER1, ZZZ3, ZNF761, SETD7, TSNAX, ANKS1B, POLR2E, PIANP, BLVRB,
PIGS, HACD3, GAREM1, LMO4, CDH23, OTOG, NOC3L, PTPRT, GPATCH2L, AQP5, GJD3, RDH12, SMIM10L2A, RGPD8, AAMP, TUBA1C, LIG3, ZNF141, CCDC169, ZGPAT, TOMM70, LRFN3, HELZ, SP3, HRAS,
CDK4, MIPEP, ARNT2, LRRN1, SAMHD1, GCNT7, FAM241A
